Gene set: Genes Up-Regulated In Migrating Neuroblasts Of zQ175DN Vs WT PMID32681824
Species: Homo sapiens
Database: Enrichr library HDSigDB Human 2021
Study: PMID:32681824
Set type: gene signatures collected for Huntington's disease research
Resource: https://www.hdinhd.org/

Genes (69):
ADGRB3, ANK3, ATP6V0A1, CACNA1C, CADM2, CADPS, CDC42BPA, CDH18, CDH8, CNTNAP2, CSMD1, DCC, DGKI, DLG2, DMD, DOCK3, ENOX1, FBXL17, FGF12, FGF14, GABRG3, GALNTL6, GPR158, GRIA1, GRIA2,
GRID2, GRM5, GRM7, HS6ST3, HSPA8, IL1RAPL1, KALRN, KCND2, KCNIP4, KCNMA1, KCNQ5, KIRREL3, LRFN5, LRP1B, LRRC4C, LRRTM4, LSAMP, MACROD2, MCTP1, MDGA2, NKAIN2, NLGN1, NRG1, NRG3, NRXN3,
OPCML, PHACTR1, PPP2R2B, PTPRD, RALYL, RBFOX1, REEP1, RIMS1, ROBO1, ROBO2, RORA, SDK2, SGCZ, SGIP1, SNAP25, SORCS1, STRBP, SYT1, TENM2
